Organism: Homo sapiens
Source: Harmonizome dataset Carcinogenome Chemical Perturbation Carcinogenicity Signatures
Set type: small molecule perturbation
Association: gene-small molecule perturbation associations by differential expression of gene following small molecule perturbation
Measurement: gene expression by L1000 assay

Increased expression (23):
MNAT1, ALDOC, KDM5D, CARMIL1, CHMP6, EIF1AY, HBB, STAMBP, DDX3Y, METRN, HBA1, COQ8A, SPAG4, HYOU1, CNRIP1, USP9Y, OXSR1, SYNGAP1, TPD52L2, IMMT, RAB1B, CSNK1A1, ACBD3

Decreased expression (20):
NPDC1, HOXA5, XPNPEP1, KDM5C, TOR1A, SMC1A, LOC124905557, ATP11B, ACAA1, COTL1, BPHL, PUDP, RGS2, HSPA1A, PCNA, CDC37L1, CDH15, FPGS, TMEM115, CD69

Gene list: CRCGN015_MCF10A.TP53.M_24H:N03
propyleneimine 11.64 um perturbation at 24 h in MCF10A.TP53.M (Carcinogenome)
